# BRD-K04533640

Organism: Homo sapiens
Source: Harmonizome dataset LINCS L1000 CMAP Chemical Perturbation Consensus Signatures
Set type: small molecule perturbation
Association: gene-small molecule associations by differential expression of gene following small molecule perturbation
Measurement: gene expression by L1000 assay

Increased expression (5):
SLC25A13, DNAJA3, FRMD1, SUV39H1, CLCN7

Decreased expression (11):
POLR2I, COX6B1, DPY19L1P1, CSNK2B, KANSL1L, TBCB, RBM42, CANT1, LIN37, PSMC4, FAF1
